BRD-K38340366_-666_A375_6.0_h_10.0_um
Homo sapiens, Harmonizome dataset LINCS L1000 CMAP Signatures of Differentially Expressed Genes for Small Molecules

Set type: small molecule perturbation
Association: gene-small molecule associations by differential expression of gene following small molecule perturbation
Measurement: gene expression by L1000 assay

Increased expression (45):
- 1060P11.3
- BEX1 (brain expressed X-linked 1)
- CHI3L1 (chitinase 3 like 1)
- CXCL10 (C-X-C motif chemokine ligand 10)
- CXCL9 (C-X-C motif chemokine ligand 9)
- DDX3Y (DEAD-box helicase 3 Y-linked)
- EREG (epiregulin)
- FABP4 (fatty acid binding protein 4)
- FKBP1B (FKBP prolyl isomerase 1B)
- FLNA (filamin A)
- FTH1 (ferritin heavy chain 1)
- GAL (galanin and GMAP prepropeptide)
- GAS1 (growth arrest specific 1)
- H1-2 (H1.2 linker histone, cluster member)
- H2AC6 (H2A clustered histone 6)
- H2BC12 (H2B clustered histone 12)
- H2BC12L (H2B clustered histone 12 like)
- H2BC5 (H2B clustered histone 5)
- H2BC6 (H2B clustered histone 6)
- H2BC7 (H2B clustered histone 7)
- H2BC9 (H2B clustered histone 9)
- H3C10 (H3 clustered histone 10)
- HPGD (15-hydroxyprostaglandin dehydrogenase)
- KCNMA1 (potassium calcium-activated channel subfamily M alpha 1)
- KDM5D (lysine demethylase 5D)
- LPL (lipoprotein lipase)
- MFAP5 (microfibril associated protein 5)
- MMP9 (matrix metallopeptidase 9)
- MT1M (metallothionein 1M)
- MYBL1 (MYB proto-oncogene like 1)
- NPR3 (natriuretic peptide receptor 3)
- PDE4DIP (phosphodiesterase 4D interacting protein)
- PPP1R3C (protein phosphatase 1 regulatory subunit 3C)
- PTGER4 (prostaglandin E receptor 4)
- RGCC (regulator of cell cycle)
- RGS2 (regulator of G protein signaling 2)
- RPL22 (ribosomal protein L22)
- RPS4Y1 (ribosomal protein S4 Y-linked 1)
- RSL1D1 (ribosomal L1 domain containing 1)
- SCG2 (secretogranin II)
- TCN1 (transcobalamin 1)
- TENT5A (terminal nucleotidyltransferase 5A)
- TMEM50A (transmembrane protein 50A)
- TNFAIP6 (TNF alpha induced protein 6)
- TOB1 (transducer of ERBB2, 1)

Decreased expression (58):
- FXYD3 (FXYD domain containing ion transport regulator 3)
- MAGEA6 (MAGE family member A6)
- MGP (matrix Gla protein)
- LEF1 (lymphoid enhancer binding factor 1)
- TSEN2 (tRNA splicing endonuclease subunit 2)
- IFI16 (interferon gamma inducible protein 16)
- EGFR (epidermal growth factor receptor)
- IL6ST (interleukin 6 cytokine family signal transducer)
- HES1 (hes family bHLH transcription factor 1)
- IGFBP3 (insulin like growth factor binding protein 3)
- PDGFA (platelet derived growth factor subunit A)
- MCAM (melanoma cell adhesion molecule)
- SPRR3 (small proline rich protein 3)
- CTSC (cathepsin C)
- TIMM17B (translocase of inner mitochondrial membrane 17B)
- AQP3 (aquaporin 3 (Gill blood group))
- ALDH1A3 (aldehyde dehydrogenase 1 family member A3)
- SLC4A4 (solute carrier family 4 member 4)
- YAP1 (Yes1 associated transcriptional regulator)
- MAGEA3 (MAGE family member A3)
- TMC6 (transmembrane channel like 6)
- SPRR1B (small proline rich protein 1B)
- NUDT4 (nudix hydrolase 4)
- RGS5 (regulator of G protein signaling 5)
- RETREG1 (reticulophagy regulator 1)
- FGFBP1 (fibroblast growth factor binding protein 1)
- SPRR2B (small proline rich protein 2B)
- ANXA3 (annexin A3)
- LGALS3BP (galectin 3 binding protein)
- PDHX (pyruvate dehydrogenase complex component X)
- PUM3 (pumilio RNA binding family member 3)
- MPZL2 (myelin protein zero like 2)
- MTUS1 (microtubule associated scaffold protein 1)
- ETS1 (ETS proto-oncogene 1, transcription factor)
- SFRP1 (secreted frizzled related protein 1)
- PRKCD (protein kinase C delta)
- THBS1 (thrombospondin 1)
- ADRB2 (adrenoceptor beta 2)
- ADAMTS1 (ADAM metallopeptidase with thrombospondin type 1 motif 1)
- P3H2 (prolyl 3-hydroxylase 2)
- WNT5A (Wnt family member 5A)
- RAB38 (RAB38, member RAS oncogene family)
- FST (follistatin)
- TNFSF10 (TNF superfamily member 10)
- TACSTD2 (tumor associated calcium signal transducer 2)
- TGFA (transforming growth factor alpha)
- FOLH1 (folate hydrolase 1)
- MBP (myelin basic protein)
- ERBB3 (erb-b2 receptor tyrosine kinase 3)
- STAMBP (STAM binding protein)
- MYH10 (myosin heavy chain 10)
- RPS11 (ribosomal protein S11)
- TARP (TCR gamma alternate reading frame protein)
- SH3TC1 (SH3 domain and tetratricopeptide repeats 1)
- MBNL2 (muscleblind like splicing regulator 2)
- CYB5A (cytochrome b5 type A)
- SEMA6A (semaphorin 6A)
- FLRT3 (fibronectin leucine rich transmembrane protein 3)
